# Supplemental, PMC6349045 (Tablesupplemental)

Organism: Homo sapiens
Source: Enrichr library Table Mining of CRISPR Studies
Set type: hits from tables of published CRISPR screens

Genes (50):
- ASB7 (ankyrin repeat and SOCS box containing 7)
- BEST3 (bestrophin 3)
- CCDC97 (coiled-coil domain containing 97)
- CISD2 (CDGSH iron sulfur domain 2)
- COL17A1 (collagen type XVII alpha 1 chain)
- CRK (CRK proto-oncogene, adaptor protein)
- DUOXA2 (dual oxidase maturation factor 2)
- EIF3A (eukaryotic translation initiation factor 3 subunit A)
- FBXL21P (F-box and leucine rich repeat protein 21, pseudogene)
- FIBP (FGF1 intracellular binding protein)
- GALNT2 (polypeptide N-acetylgalactosaminyltransferase 2)
- GGT1 (gamma-glutamyltransferase 1)
- GP5 (glycoprotein V platelet)
- H2AB2 (H2A.B variant histone 2)
- KATNA1 (katanin catalytic subunit A1)
- KLHDC3 (kelch domain containing 3)
- MED30 (mediator complex subunit 30)
- MEGF6 (multiple EGF like domains 6)
- MICALL1 (MICAL like 1)
- MPHOSPH8 (M-phase phosphoprotein 8)
- NARS1 (asparaginyl-tRNA synthetase 1)
- NHLRC1 (NHL repeat containing E3 ubiquitin protein ligase 1)
- NTN1 (netrin 1)
- OR10W1 (olfactory receptor family 10 subfamily W member 1)
- OR6B3 (olfactory receptor family 6 subfamily B member 3)
- PALD1 (phosphatase domain containing paladin 1)
- PDS5A (PDS5 cohesin associated factor A)
- PHC2 (polyhomeotic homolog 2)
- PHF8 (PHD finger protein 8)
- PKD1 (polycystin 1, transient receptor potential channel interacting)
- PPHLN1 (periphilin 1)
- PRSS42P (serine protease 42, pseudogene)
- RMDN1 (regulator of microtubule dynamics 1)
- RNF225 (ring finger protein 225)
- ROMO1 (reactive oxygen species modulator 1)
- SETDB1 (SET domain bifurcated histone lysine methyltransferase 1)
- SLC30A1 (solute carrier family 30 member 1)
- SPCS3 (signal peptidase complex subunit 3)
- TASOR (transcription activation suppressor)
- TESC (tescalcin)
- TLCD3B (TLC domain containing 3B)
- TMEM231 (transmembrane protein 231)
- TMEM273 (transmembrane protein 273)
- TP53TG3 (TP53 target 3)
- TRIM64 (tripartite motif containing 64)
- TRPC4 (transient receptor potential cation channel subfamily C member 4)
- TTC1 (tetratricopeptide repeat domain 1)
- UBE2Q1 (ubiquitin conjugating enzyme E2 Q1)
- ZNF417 (zinc finger protein 417)
- ZNF638 (zinc finger protein 638)

Study: PMC6349045
